Organism: Homo sapiens
Source: Enrichr library LINCS L1000 Chem Pert Consensus Sigs
Set type: genes differentially expressed after treatment with a drug or compound
Resource: https://maayanlab.cloud/sigcom-lincs/#/Download

Up-regulated or higher (249):
PLCB4, GRINA, SF3A2, CENPB, PCOLCE2, SLC14A1, FERMT2, POLG2, HOOK2, AGRN, PPARG, CCND2, GZMH, PRR16, BMP2, ARHGAP29, CCDC198, NVL, VIM, MT1G, TGFBR3, REG1A, DROSHA, PRKX, SLC38A10,
POU2AF1, MAGEA1, NXT2, GNA11, TSPAN7, WDTC1, YWHAE, LDHB, MAMLD1, MMP7, POLR2I, DUSP5, FGFR2, SYNM, ZNF580, TUBB4B, CYCS, RPH3A, NRIP3, HLF, PACSIN3, TRIM2, GRB7, NFKBIB, MYBL1,
KRT7, CKB, SPINK1, CDH18, JPT1, CRTAM, CPS1, C3, GBP1, SDC4, TLE2, EXOSC4, ADAMTS1, TIMP1, ABCA2, COL6A3, LGR5, PIP, UGT2A3, KCNJ15, CHN1, INA, ITK, GSTT1, P4HA1,
NNMT, DFFB, SULT1C2, SLC25A1, PPP3CA, CXCL10, RNF128, AHR, MXRA7, SLC6A8, MAB21L1, PTOV1, ZNF423, ARF3, SMAD7, SLC3A1, TPM2, RSAD1, JAG2, PDE1A, GCAT, CCL8, MAGEA6, CCL19, CYP26B1,
MAGEB2, MBOAT7, MARCKSL1, DEPP1, ENPP2, STS, NEUROD1, EPB41L1, SPATS2L, CXCL9, UBQLN2, FABP6, RAI14, APOBEC3G, HMGN3, PNMA2, MAGEA12, ENO2, KRT17, TSPAN4, RNF19B, LIMCH1, ADARB1, NOP2, SLC39A4,
JUP, FOLR1, APPBP2, MT1F, CAMK2N1, PFN2, PLPP3, ADAMDEC1, CRIM1, GREM1, SETBP1, ABCC4, SPATA20, ADGRE2, HMGCS2, PRUNE2, NRN1, IGF2BP3, WBP2, CRYAB, MTCL1, PTPRCAP, DVL1, RASA1, MYOF,
TSPAN12, CDR2L, ACTA2, KRT14, HK2, DIPK1A, FTH1, TNFRSF17, SGK1, LGALS3, DAP, PMP22, LUM, MAGEA3, PLK1, PVALB, ACTG2, SMYD3, KCNJ16, TSPAN8, PIP5K1C, RGS5, CDC42BPB, PRPS2, CCL2,
KRT15, AHNAK2, CDC25B, MT1X, HMG20B, BCL2L1, MT2A, DHRS2, TIMP2, RCAN2, CSRP2, STEAP1, PDGFD, PPP1R3C, LOXL2, WASF1, ASB9, LPAR1, MMRN1, MT1HL1, OGFOD3, SLC39A8, CYB561, IPO13, PFKP,
NR3C1, PLPP2, CCN3, TOMM34, ITM2A, NKX3-1, NDRG3, TRIM29, PUF60, ANPEP, MT1M, FXYD5, AKAP12, GMPR, ITGA3, BEX1, RFNG, NKG7, FST, TPD52, GRAMD1C, ADIRF, EHD3, LGALS1, TOX,
TMEM147, MT1E, KRT19, SOCS5, DDAH1, SOX9, MT1H, ETNK1, AXL, TSEN2, ADA, JCHAIN, HOPX, OXCT1, DDX47, NUP85, TRIP13, MID1, AKR1B1, FN1, PKM, SEMA6A, FXYD2, NRIP1

Down-regulated or lower (246):
TXNIP, ARHGEF2, ARPC3, CXCL14, SLC7A1, HECA, MED1, C5AR1, GDE1, HP, ARL4A, ROBO1, PCMTD2, MXD1, SERPINB7, DLX2, CD36, HBEGF, PUS3, TFF3, CLTB, COG5, TREM1, HMGB2, TXNDC9,
HAT1, DLST, PDCD10, PLAUR, NRBF2, TRPS1, RELB, THBS4, KRCC1, RAB11FIP1, MGLL, CYB5R1, PDAP1, RBP1, VAPB, SLC1A4, SEMA4D, MYH10, GREB1, RNF103, DLD, GPR137B, TMEM45A, SDHD, SFRP4,
MNDA, ATG3, CA2, FGFBP1, CDV3, MALL, RAB32, RDX, MPHOSPH8, CLIC5, CENPU, PFKFB3, S100A8, BLVRB, ACTB, DHCR7, CFI, FZD6, TNC, CAPZA2, IL36G, CSGALNACT2, GNS, MMADHC, RGCC,
NOLC1, CASK, TSC22D3, FILIP1L, EXOSC8, LMO4, ELF1, SC5D, LEPROT, ESR1, RPS4Y1, ISOC1, FCGR2A, SLC3A2, PDGFC, ESRP1, SLC46A3, TAOK1, PDIA3, SCYL2, FBP1, DDIT3, PDPN, GPR88, MRPL19,
SPRR1A, SMAD5, SQLE, NCOA4, AOPEP, THBS1, DERL2, NOD2, ZNF516, SPRR2B, PLAU, SNX19, SELENOP, CD55, CXCL8, MICU2, YIPF5, RHCG, TIMM8B, PBX3, ZMYM2, EIF5A, P3H2, KLF10, LY6D,
MPO, KIAA0753, TM7SF2, EPHA3, HSPA13, AK4, MCL1, ZNF264, DUSP11, RGS10, DNAJC10, CEACAM1, DSG3, CTSB, ELAVL1, CUX1, TALDO1, TPD52L1, ABCA12, MCOLN1, PELI1, PER2, MMP11, CHIC2, PEG3,
CLEC2B, SULF1, ADAM28, EGR3, PDZD2, ETFA, PYCARD, AREG, CEMIP, DSC3, SLIT2, FCGR2B, HMOX1, NAGK, MAFB, AEBP1, BEX4, MYC, HOXB2, NR4A2, PSAP, BPHL, DNAJC7, ARG1, MARCO,
ALOX5, HSD17B6, WIPI1, STRA6, AP1S1, CXCL1, LXN, NMD3, RUBCNL, KLF7, GMFG, TJP1, HERPUD1, FOXO1, DNAJB9, RNH1, HBD, VAMP8, SCD5, MRPL42, IGFBP2, PLAT, SPRR1B, TMEM165, NID1,
IL1R1, GABBR1, ORMDL2, RAD23B, G0S2, IFT57, SERINC5, SLA, NIT2, S100A9, PTBP3, HBP1, MPPED2, IRF8, PMAIP1, PRRG4, TGFBI, ZNF586, N4BP2L2, MOB4, SAT1, RASA4, LGALSL, REC8, PTPRZ1,
AUTS2, ZNF721, SYK, EMP1, TNFRSF21, ALG5, RARRES2, ACSL1, SLC36A1, FABP5, NPIPB3, ADAP2, CPA3, DDIT4, DEFB4A, TST, PKP1, KLF6, MS4A6A, COTL1, PRKAR2B

Gene set: Benzocaine
